Organism: Homo sapiens
Source: Enrichr library Sciplex Drug Perturbation Signatures 2025
Set type: genes differentially expressed after treatment with a drug or compound
Resource: https://jaspar.elixir.no/

Up-regulated or higher (499):
TBC1D9B, POC5, SLK, FBXL4, FLNC, PCDHB16, PLEKHA5, RAB40C, EXOSC9, ZNF398, TRAK1, DLG5, EHMT1, NFATC3, DYM, HMBOX1, SUGCT, SLC16A1, TSR1, RLF, RNF38, RYBP, MPHOSPH8, ZNF804B, NSUN4,
RHOG, YY1, KAZN, ZNF589, RHOA, SPTB, TCF20, BRIX1, ANKIB1, CDK13, DNAJC6, ADGRV1, TBCA, APPBP2, KLHL20, MEF2A, KDM1A, NDUFB2, KANSL2, CREB3L2, KLF3, FANCB, WNT5B, HPCAL1, MYO18A,
EZR, CHD8, AGAP1, MIPOL1, PPP2R2A, CLIP1, MPG, BCAT1, MTHFD1, DCAKD, MTHFD1L, CPNE7, ATP1A4, CEP290, PAN3, TRAPPC9, PCGF5, USP24, RPS2, TAF1D, ITPR1, FKBP14, CNOT6L, SND1, MAP2K1,
MRPS35, PPARGC1B, ZDHHC14, CTDSPL, TBC1D5, SMIM44, OPHN1, NEK7, GPC5, LIN54, AK2, OSBPL3, ASCC3, WIPF2, FLOT2, FYN, PPP6R3, ANO6, PTBP2, FBXW7, THRB, RICTOR, DNPEP, SRRM2, EPC1,
ASXL2, RPS25, ABCC1, TUBB, NEDD4L, VWA8, CTCF, WWOX, MAP4K3, EXOC4, ZCCHC8, DDX24, CHD9, MAP3K5, PARD3, UNC13D, ST3GAL2, SF3B3, PLEC, SIPA1L3, IMMP2L, ST6GAL1, DDX19A, KIFAP3, HDAC3,
RPL13A, HDAC4, NR6A1, SDHB, EGLN1, GSE1, WDR70, FOXJ3, GALNT11, YDJC, SCO1, SCAMP4, RUNX1, ENO1, MYO1D, RAB31, TP53BP1, ZCCHC7, KDM3B, RHEB, SLCO2B1, ZNHIT6, POU2F1, CDC7, SBNO1,
NOL9, SMG7, MAD1L1, CPEB3, FN1, UBP1, STK38, ADARB1, CDK6, BCAS3, RPL31, TMED3, GMPR, UIMC1, PDE8A, RFESD, CAPN7, H1-10, KIF18A, LRIG2, ZYG11B, TMEM245, GMDS, FAF1, CFAP70,
SUCO, DDX5, RCC1, GSK3B, SLC3A2, NSD2, OSBPL9, CFDP1, CAPN15, SLC44A5, CYFIP1, UHMK1, GOLGA4, EIF3B, FCHSD2, ITGAV, SLC39A11, PI4KA, TAF4B, AHCYL2, RHPN2, MSI2, RPL4, ATP9B, NOL4L,
RPL12, PDSS1, STK10, CA12, FASN, MEGF9, SEL1L3, RNF213, URB1, MCU, GUSB, IARS2, TCOF1, MYO19, NLN, CHCHD2, BNIP2, KSR1, AMMECR1, CAMKMT, SLC22A23, FHIT, PKN3, PRKRIP1, IL16,
ZMYM4, IL20RB, CNTNAP2, GATAD2B, MARK3, PPIL4, DENR, SATB2, MAST2, PPARA, HAT1, RAI14, BIRC5, ANLN, FTO, TGFBR3, FAM220A, MCPH1, NDRG1, KDM6A, SPTLC2, MXI1, KMT2C, MYH9, LPP,
YTHDF2, TGFB1, STAT5A, SNX9, CD226, SAMD4B, SCMH1, RNF145, NMU, UBE2R2, EPS15L1, RPL27A, CSNK1A1, PACS1, PLD3, HMOX2, PCSK6, NCKAP1, GNA12, SMARCC1, CBX5, AP3B1, CLSPN, SRP54, PLEKHA4,
ERC1, BCL2L13, EIF4G3, CENPB, IGF1, MTFR1, ANKH, SCYL1, AFDN, GOLM2, PROC, TTC19, PPM1F, KPNB1, TBC1D8, PPP1CB, PPM1E, GABBR1, RNF24, SASH1, RPS27, VKORC1L1, SLC33A1, HBG1, PGRMC2,
SOS2, GOLIM4, PRKCB, SNU13, TNFRSF1B, TBL1X, TMEM131, KRT8, SUMO2, DDX56, USP9X, SNAP29, DNAJC13, LIMD1, HDLBP, RAD54L, CRADD, NR2C1, CHD7, ACTL6A, FAM222B, PPP2CB, ASAP2, RASA2, MRPL41,
STAT5B, KEL, IARS1, ABL1, SCN9A, SEMA4B, BPTF, MICAL2, SAMD8, COX5B, HIP1, FBXO31, ZSWIM6, PSMD2, MAPKAPK2, IL17RA, CHSY1, LRRC41, TRRAP, SLC23A1, DST, ZBTB20, TIMP1, CNNM2, DESI2,
MYO3B, GAPDH, TAX1BP1, TMED9, GATAD2A, P2RX1, RILPL1, HADHB, GDI2, PKP4, PHLPP2, UBE2D2, PMEPA1, NOL11, INTS4, RORA, PIP4K2A, ASAP1, WAPL, IPO9, GINS1, ADGRL1, ZNF74, CCDC57, FAM184A,
TCAF1, SEC31A, FKBP5, P4HA1, ATP6V0E1, PHF20, PDSS2, KLHL22, SEPTIN6, SEC24C, KDM7A, OSBPL6, LETMD1, MBOAT1, PKNOX1, KATNIP, UQCRC2, PEAK1, UHRF2, UBA6, DOCK7, RPS5, ATP6V0A2, NUP62, PITPNB,
NUP188, UNK, XPO4, TOM1L2, VMP1, CLTCL1, MED15, ZDHHC17, DNAAF9, EMSY, DOCK11, CWC27, HINT1, PPP6C, CALN1, GOLT1A, LRPPRC, TSEN2, KDM4C, HMBS, XXYLT1, CBFA2T2, ARL15, EYA3, DLGAP5,
EEF2K, PRKAG1, FBXO11, WDPCP, SYNJ2, ZNF106, MKRN1, PCYOX1, MACO1, TRAP1, LARP1B, LPGAT1, URI1, TGFBR1, CHIC2, TSC22D4, TMEM108, KCNQ5, ZNRF1, TM9SF3, ELOVL6, DLK1, PRKCA, FARS2, EIF2AK2,
RB1, TBCE, MACROH2A1, CUX1, LRP10, MTRFR, AGO3, LOC112694756, TRA2A, RPS14, ZNF280B, NUDT3, SRRM1, SEPTIN7, VPS13B, PHGDH, MCAM, RNF138, WWP1, ERC2, MTG2, EFHD2, PDE4D, MINK1, SAPCD2,
MAP1B, KIAA1958, ZC3H18, DIAPH3, H1-2, MAP4K4, PSMD14, TCF25, AFG2A, TOP6BL, SEPTIN9, LAMA5, YES1, OXSR1, TFB2M, CAAP1, SLC25A37, MMADHC, TANC2, JUP, CREM, RABGAP1L, PCCA, MED27

Down-regulated or lower (498):
PSMD5, SUZ12, NSMCE2, UBE2L3, HNRNPC, TRIM33, YY1AP1, WT1, ILRUN, VAPA, GPCPD1, MTERF1, TTC17, SUN1, ZEB2, PARG, SNRNP70, ATXN7L1, ENOSF1, NUP214, MLEC, SLC25A33, SQSTM1, DAND5, SCARB1,
TPR, TOP2B, HOOK3, SLC7A11, ARB2A, TOMM20, CNN2, STRN3, TPD52L1, DROSHA, DPP8, PTTG1IP, RTN4, SLC2A3, PRMT3, ELP4, AXIN1, NGLY1, ANKRD17, JMJD1C, KIF13A, MARCHF6, RESF1, PCDH9, ZRANB2,
APOOL, RBM6, COP1, SUCLG2, SYNGAP1, RHOBTB3, NFATC2IP, XPO5, PCM1, NIPBL, FBXL18, CAPRIN1, SMARCA4, RARS2, ASPM, EVL, HSP90AA1, TMCC1, BCL7C, RELN, RPL30, SARAF, MCL1, FXR1, NDUFS5,
KDELR1, TFB1M, MBNL1, ACIN1, ZNF346, CLNS1A, GPBP1L1, SETD5, FAM193A, DIAPH1, ARHGAP11B, PDCD10, MAP3K3, ZNF804A, RPS24, OGA, UBL4A, SCAF11, PRDX1, NDUFAF2, ZC3HAV1, MRS2, PRRC2C, RNASE3, PSMA1,
MTCL2, CALU, CLASP1, SMC4, GTF2E2, EIF3H, CCDC125, PABPC1, SELENOF, SEC23IP, NDUFS1, SNX29, PEX26, MAN1A1, CMSS1, RAB11FIP1, CENPP, VPS13D, TAF15, COA1, GPN3, SPG11, RPS19, NALF1, COPA,
DOCK8, MAML2, NUP155, LIMA1, CBFB, ESYT2, BAZ2A, CPEB4, HSPA9, LDLR, KMT5B, ELF2, RPL15, TAOK3, HIC2, ZSCAN5A, SMG1, PHACTR4, CRPPA, STIL, DDX17, PKN2, VIRMA, HNRNPU, SPTBN1,
CCDC88A, ERCC8, CDK12, GCN1, PRKDC, PHKB, TGOLN2, ANAPC10, SLC35D4, NUP210, MMAB, CADM2, ATP6V1D, TFF1, TXNRD2, CNOT10, VPS36, SRSF11, SLC25A1, IQGAP1, RPL37, ACBD6, BMPR2, BCAT2, RREB1,
AKAP8L, CDC14A, SPIDR, KLHL23, TANK, LARP1, USP6NL, BAZ2B, PDLIM5, ZMYM5, RSF1, HSP90B1, ATRX, BTBD1, AHCYL1, GAB2, TPM4, SINHCAF, LRRC8B, HNRNPR, RPS6KC1, BCL2L1, ABCC5, CSNK1D, SENP5,
RAB3GAP2, CBR4, CDKAL1, UBR2, RUBCN, SGMS1, LRBA, LAMP2, BRAF, SLTM, EPS15, MED12, STXBP5, ADGRB3, JAK2, AVL9, POLR2J3, HACD3, DCLRE1C, NCOA6, SORCS1, GPATCH8, NDUFAB1, NCOA1, UBAC1,
CTNNA1, MFSD2B, CLASP2, ATG5, STX5, SCD, IPO8, TTC28, NEK1, NF1, PDIA4, WAC, SLC25A21, DIP2B, CCDC91, TFR2, ITPR2, ITFG1, GFPT1, RNF114, SPIRE1, RNF168, ATP5MK, SREBF2, KCTD20,
SYTL2, SLC20A2, METTL8, MIA3, ARHGAP11A, PKM, ORAI2, ESRRB, CSPP1, VCL, CKAP2, CORO1C, ATP6V0A1, MUSK, ARHGAP21, ROCK2, LIN28B, YEATS2, ELP3, VPS53, S100PBP, ACSS2, NFAT5, PRKCSH, PPT1,
PAICS, FBXL13, DHX8, RFX3, TMED10, LNPEP, STMN1, MACF1, ADAM9, TRIM27, ARID4B, ACTR2, NR3C1, BMP2K, NBAS, PRPF40A, STT3A, FGF13, CAPN2, FBXL19, OSTC, TMEM165, N4BP1, HMGA1, TNRC6B,
GLYR1, CDC42SE2, TESK2, MORF4L2, PPM1G, PPIP5K2, ANAPC5, PLCL1, KIDINS220, TMEM209, SLC6A6, FDPS, ACOD1, GAPVD1, SENP7, HMGB1, EZH2, PICALM, MAN1A2, AFF1, NCAPD2, CSDE1, TOP1, ZFPM2, ZNF292,
ZNF644, EPB41L5, BARD1, MED13, KDM5A, RBM20, FNIP2, ARFGEF1, CMBL, TENT2, DCAF10, PPP1R9B, TFRC, ANGPT1, BACH2, TAC4, UBN1, CCDC93, FOXK2, GOLGB1, NUP160, NPAT, TIMM23, SAMTOR, DHRS3,
SLC38A2, SCAND3, EIF2B3, XYLB, PDXDC1, GRK3, PPP6R2, ANTXR2, CEP192, CTSB, TAOK1, NAP1L1, FGGY, NIBAN1, BZW2, RANBP9, CENPF, WDR37, NT5DC1, GARRE1, KPNA6, SLC1A5, CYTH3, SLC6A8, NFYC,
TNPO1, TAPBP, DLGAP3, PSMB7, IL10RB, ADIPOR2, RPLP0, PXDN, MAVS, RCSD1, MAPKAP1, ABCE1, FBXL20, DNAJC1, GART, EEF2, IDE, PIF1, RPS18, LARP4, OSBP, LIN52, TBL1XR1, POLR1A, KIF2A,
MYO16, CWC22, HDAC7, H2BC15, WDR44, TRIP12, CDC42BPA, AAGAB, MED13L, H2AC6, NSRP1, LUC7L, NUMB, TMBIM6, USP32, VWDE, CHML, HDAC8, ZNF791, DYNC1H1, PTPRS, ANKLE2, ANO10, POLH, PRKAR2A,
ASPH, FBH1, MYB, ANP32B, ABL2, VIM, SENP6, KHDC4, RHOT1, PPP1R8, CTBP2, PKIB, NFX1, GABRE, YTHDF3, UBXN4, GSPT1, ACAP2, AIG1, KPNA4, PLCB1, CSE1L, RPSA, AOPEP, FANCI,
RANBP10, PIKFYVE, SRSF4, COTL1, MAP4, FER, NCAM2, ELOF1, ADCY7, CSNK2A2, DNAJC21, RSRP1, ST3GAL3, ICE1, ELOVL5, RFX7, FLNA, UBQLN1, RBM26, TBC1D22B, CEP295, MRPS25, SON, ITGB3BP, ATF7IP2,
MTOR, ACTN4, RMND1, DYNC2I1, TJP1, TOP2A, KIAA0319L, SCAF1, HERC1, BLTP1, SETDB1, SRP72, KHSRP, TNPO3, DNAH14, EIPR1, GDNF, GNB1, PIGS, HSF1, HSPA5, MARCHF3, CCT8

Set: K562 TAZEMETOSTAT 100NM 24H
